# LJP005 BT20 24H-WH-4-025-10

Organism: Homo sapiens
Source: Enrichr library LINCS L1000 Chem Pert
Set type: genes differentially expressed after treatment with a drug or compound
Resource: https://clue.io/

Up-regulated or higher (61):
ACBD3, ACSL3, AKAP8L, AMDHD2, ARPP19, ATP6V0E1, ATP6V0E2, ATP6V1G1, BAG3, BHMT2, BIRC3, C6orf62, CARMIL1, CCL20, CD74, CHERP, CHORDC1, COL1A1, COL6A1, CXCL1, CXCL8, CYP1B1, DCLK1, ENPP2, FASTKD5,
FNBP1, GAS7, GDF15, GEM, GPNMB, HERC5, HMGCS1, HSP90AB1, HSPA1A, HSPA6, IDI1, IDS, IGFBP2, KHDC4, LITAF, LOC100506935, NFKBIA, PEBP1, PGC, PMAIP1, QDPR, RABGGTB, RAE1, RASSF2, RNMT,
SAT1, SEC22B, SERPINF1, SH3BP5, SLC12A7, SQSTM1, TICAM1, TNIP1, TSPAN7, ZNF451, ZNHIT6

Down-regulated or lower (77):
- ADAM10 (ADAM metallopeptidase domain 10)
- ADD3 (adducin 3)
- ADGRG6 (adhesion G protein-coupled receptor G6)
- ARHGAP29 (Rho GTPase activating protein 29)
- BZW2 (basic leucine zipper and W2 domains 2)
- CAV2 (caveolin 2)
- CDC20 (cell division cycle 20)
- CDC45 (cell division cycle 45)
- CDH3 (cadherin 3)
- CHGB (chromogranin B)
- CLIC3 (CLIC family member 3)
- CLIC4 (CLIC family member 4)
- DKK3 (dickkopf Wnt signaling pathway inhibitor 3)
- DPYD (dihydropyrimidine dehydrogenase)
- EHD3 (EH domain containing 3)
- FBN1 (fibrillin 1)
- FXYD5 (FXYD domain containing ion transport regulator 5)
- FZD7 (frizzled class receptor 7)
- GATA3 (GATA binding protein 3)
- GNAS (GNAS complex locus)
- GNG11 (G protein subunit gamma 11)
- HMG20B (high mobility group 20B)
- HMGN3 (high mobility group nucleosomal binding domain 3)
- HOPX (HOP homeobox)
- ID1 (inhibitor of DNA binding 1)
- IGL (immunoglobulin lambda locus)
- IGSF3 (immunoglobulin superfamily member 3)
- INA (internexin neuronal intermediate filament protein alpha)
- JCHAIN (joining chain of multimeric IgA and IgM)
- JPT1 (Jupiter microtubule associated homolog 1)
- KLK10 (kallikrein related peptidase 10)
- KRT17 (keratin 17)
- KRT18 (keratin 18)
- KRT4 (keratin 4)
- LIMA1 (LIM domain and actin binding 1)
- LIMCH1 (LIM and calponin homology domains 1)
- LSM7 (LSM7 homolog, U6 small nuclear RNA and mRNA degradation associated)
- LY75 (lymphocyte antigen 75)
- MAGEA3 (MAGE family member A3)
- MAGEA6 (MAGE family member A6)
- MALL (mal, T cell differentiation protein like)
- MARCKSL1 (MARCKS like 1)
- MET (MET proto-oncogene, receptor tyrosine kinase)
- MPZL2 (myelin protein zero like 2)
- MYBL1 (MYB proto-oncogene like 1)
- MYBL2 (MYB proto-oncogene like 2)
- MYOF (myoferlin)
- NFIB (nuclear factor I B)
- NLRP2 (NLR family pyrin domain containing 2)
- NNMT (nicotinamide N-methyltransferase)
- NT5E (5'-nucleotidase ecto)
- PDE10A (phosphodiesterase 10A)
- PDGFRA (platelet derived growth factor receptor alpha)
- PLAAT4 (phospholipase A and acyltransferase 4)
- PLBD1 (phospholipase B domain containing 1)
- PODXL (podocalyxin like)
- PRKAR2B (protein kinase cAMP-dependent type II regulatory subunit beta)
- PRSS2 (serine protease 2)
- PRSS23 (serine protease 23)
- PRSS3 (serine protease 3)
- PSMB10 (proteasome 20S subunit beta 10)
- RAI14 (retinoic acid induced 14)
- S100A7 (S100 calcium binding protein A7)
- SEMA3C (semaphorin 3C)
- SERPINA1 (serpin family A member 1)
- SERPINB1 (serpin family B member 1)
- SOX4 (SRY-box transcription factor 4)
- STMN2 (stathmin 2)
- SULF1 (sulfatase 1)
- TLE1 (TLE family member 1, transcriptional corepressor)
- TM4SF1 (transmembrane 4 L six family member 1)
- TP53I3 (tumor protein p53 inducible protein 3)
- TPM1 (tropomyosin 1)
- TSPO (translocator protein)
- TUBA1A (tubulin alpha 1a)
- VCAN (versican)
- ZNF185 (zinc finger protein 185 with LIM domain)
